# AA-50-FY68_0.01uM

Organism: Homo sapiens
Source: Harmonizome dataset NIBR DRUG-seq U2OS MoA Box Gene Expression Profiles
Set type: drug perturbation
Association: gene-drug perturbation associations by differential expression of gene following drug perturbation
Measurement: gene expression by RNA-seq

Dose=0.01uM (Novartis)

Increased expression (84):
- RPS21 (ribosomal protein S21)
- RPLP2 (ribosomal protein lateral stalk subunit P2)
- RPS29 (ribosomal protein S29)
- COX6B1 (cytochrome c oxidase subunit 6B1)
- RPL37A (ribosomal protein L37a)
- PPDPF (pancreatic progenitor cell differentiation and proliferation factor)
- UBB (ubiquitin B)
- RPL18 (ribosomal protein L18)
- APRT (adenine phosphoribosyltransferase)
- COXFA4L3 (cytochrome c oxidase associated subunit FA4L3)
- C19orf33 (chromosome 19 open reading frame 33)
- RPS15 (ribosomal protein S15)
- GAPDH (glyceraldehyde-3-phosphate dehydrogenase)
- POP5 (POP5 ribonuclease P/MRP subunit)
- TPM2 (tropomyosin 2)
- ATOX1 (antioxidant 1 copper chaperone)
- RPL35 (ribosomal protein L35)
- LGALS1 (galectin 1)
- SSNA1 (SS nuclear autoantigen 1)
- TMEM109 (transmembrane protein 109)
- TIMP1 (TIMP metallopeptidase inhibitor 1)
- SNRPB (small nuclear ribonucleoprotein polypeptides B and B1)
- CCT7 (chaperonin containing TCP1 subunit 7)
- RPS5 (ribosomal protein S5)
- UQCR11 (ubiquinol-cytochrome c reductase, complex III subunit XI)
- RPLP1 (ribosomal protein lateral stalk subunit P1)
- ROMO1 (reactive oxygen species modulator 1)
- COX8A (cytochrome c oxidase subunit 8A)
- CRYM (crystallin mu)
- FES (FES proto-oncogene, tyrosine kinase)
- NDUFA3 (NADH:ubiquinone oxidoreductase subunit A3)
- EIF5AL1 (eukaryotic translation initiation factor 5A like 1)
- UQCR10 (ubiquinol-cytochrome c reductase, complex III subunit X)
- MRPL40 (mitochondrial ribosomal protein L40)
- RPL36 (ribosomal protein L36)
- RPL34 (ribosomal protein L34)
- RPL38 (ribosomal protein L38)
- RPL37 (ribosomal protein L37)
- RPL18A (ribosomal protein L18a)
- RPL41 (ribosomal protein L41)
- FAU (FAU ubiquitin like and ribosomal protein S30 fusion)
- NDUFAF8 (NADH:ubiquinone oxidoreductase complex assembly factor 8)
- RPL8 (ribosomal protein L8)
- NAA10 (N-alpha-acetyltransferase 10, NatA catalytic subunit)
- DPM3 (dolichyl-phosphate mannosyltransferase subunit 3, regulatory)
- RPS15A (ribosomal protein S15a)
- DMAC1 (distal membrane arm assembly component 1)
- RPS19 (ribosomal protein S19)
- RPS27 (ribosomal protein S27)
- HSPB1 (heat shock protein family B (small) member 1)
- RPL35A (ribosomal protein L35a)
- MICOS13 (mitochondrial contact site and cristae organizing system subunit 13)
- MFGE8 (milk fat globule EGF and factor V/VIII domain containing)
- NDUFA11 (NADH:ubiquinone oxidoreductase subunit A11)
- UQCC3 (ubiquinol-cytochrome c reductase complex assembly factor 3)
- RPL28 (ribosomal protein L28)
- KRT17 (keratin 17)
- PSMB6 (proteasome 20S subunit beta 6)
- ATP5MF (ATP synthase membrane subunit f)
- TIMM13 (translocase of inner mitochondrial membrane 13)
- POLR2F (RNA polymerase II, I and III subunit F)
- MTLN (mitoregulin)
- TIMM17B (translocase of inner mitochondrial membrane 17B)
- LOC112694756 (uncharaterized LOC112694756)
- UBA52 (ubiquitin A-52 residue ribosomal protein fusion product 1)
- EDF1 (endothelial differentiation related factor 1)
- MVP (major vault protein)
- LAMTOR4 (late endosomal/lysosomal adaptor, MAPK and MTOR activator 4)
- NDUFA13 (NADH:ubiquinone oxidoreductase subunit A13)
- RUVBL2 (RuvB like AAA ATPase 2)
- ELOB (elongin B)
- RPS18 (ribosomal protein S18)
- RPS3 (ribosomal protein S3)
- HMGA1 (high mobility group AT-hook 1)
- SNRPC (small nuclear ribonucleoprotein polypeptide C)
- RPL27 (ribosomal protein L27)
- NHP2 (NHP2 ribonucleoprotein)
- UBC (ubiquitin C)
- BSG (basigin (Ok blood group))
- BUD31 (BUD31 spliceosome associated protein)
- POLR2L (RNA polymerase II, I and III subunit L)
- DENND10 (DENN domain containing 10)
- C5orf46 (chromosome 5 open reading frame 46)
- PHPT1 (phosphohistidine phosphatase 1)

Decreased expression (27):
YBX1 IVD RAB5IF HOXC11 RASGRF1 SGPL1 EIF2AK1 MARCKSL1 IL10RB LASP1 YWHAH ZNF317 CHPT1 EMB NIN NFKB1 SNX24 ANKRD40 PPM1G ELMO2 POTEF CEP55 BMS1 LAP3 CDYL2
GABPB1 ARL2BP
